epidermalgrowthfactor GSE57547 mcf7:181
Homo sapiens, Enrichr library MCF7 Perturbations from GEO

Study: GSE57547
Set type: genes differentially expressed in MCF7 cells after a perturbation
Resource: http://www.ncbi.nlm.nih.gov/geo/

Up-regulated or higher (317):
PKM, HSPE1, YTHDF1, SNRPB, GNB2, JPT1, DBNDD1, UGDH, PEDS1-UBE2V1, PTTG1IP, PHLDA1, MAP3K1, ATP6V0B, STC1, BOLA2, NRAS, PPM1G, SLC39A4, HIGD1A, PFDN2, CCT3, PLS1, TXNDC5, RND3, RNPS1,
PCBP1, PFN2, SPNS2, IER5L, F2RL1, PYGB, SRSF2, PTDSS1, ITGAV, C14orf132, DYNLT3, KPNB1, ANXA1, ITGA2, LOC100288985, S100A14, MIR21, ATP1A1, RTN4, CDK2AP1, PTPRK, G6PD, RBMS1, LASP1, CLIC1,
MRPL49, SRM, MREG, PAPSS2, MTCH1, MIF, HMGN1, CERS2, SMIM15, RHOD, MAPK6, CAPN2, SHC1, NOP10, PTP4A1, AREG, GTF2IRD1, CSNK2B, ACTR3, ATP6V0C, BZW1, ABAT, HPCAL1, C19orf53, AZIN1,
CAPNS1, HYOU1, PEA15, PXN, RPS26, PLK2, DNAJA1, SH3BGRL3, SLC25A3, PIAS3, MED13, ENO1, ERRFI1, GAPDH, PLOD3, SCCPDH, GMFB, TKT, TPD52L2, CSRP1, EEF1A1P9, KTN1, ATP5F1B, VMP1, LAD1,
IFNGR2, UQCRQ, PHLDA2, RAC1, CCT5, LSM10, ACTB, SLC52A2, GDI1, JUP, RPS29, WSB2, EZR, FUT8, ACTG1, FKBP1A, P4HB, BSG, RPL26, UBE2S, S100A13, DUSP5, PRMT1, ZFP36L2, RPL19,
TGFB1, CRABP2, RALB, STK24, SYNGR2, AHSA1, KRT19, RAN, ZFP36, UQCR10, MCL1, SLC12A2, NECTIN2, HIF1A, TUBB3, EEF1A2, SFN, HK1, ARPC4, LMNA, OXTR, ZYX, LDHA, KDELR2, ATP1B1,
PRELID1, EIF6, TNFRSF12A, SERPINH1, ADRM1, TRIM28, ABCC3, LXN, CNIH1, TOP1, ACTN4, ACP6, CEBPB, RHOC, TM4SF1, CCT7, MIR4435-2HG, PSMD12, S100A6, RPL7A, IER2, WDR45B, PTBP1, HSP90AB1, METRNL,
ARF4, CORO1C, PSMB3, UBC, TRIB2, DDX21, NHSL3, CHSY1, GLO1, MRPS23, GPRC5A, TUBA1B, STIP1, DNAJB1, PMEPA1, IER5, SLC25A39, RAB25, EGR1, CLDN7, S100A10, TNFRSF21, PSMC4, RPS6KB1, MRGBP,
CAP1, ISG15, MAL2, FLNA, GPR87, SACK1H, PDCD10, PRICKLE2, KRT81, SDCBP, ETF1, KRT8, SEM1, STAU1, KRT18, CORO1A, RAB31, ID1, MYO1B, CELSR2, EIF4A1, YWHAG, BUB3, CACNG4, LOC100509764,
MYADM, PPP4C, PFN1, NME7, YWHAB, COX8A, TUBB, LOXL1, DHCR7, MAPRE1, LGALS1, UBE2E3, KRT80, HSPH1, GYG1, TUBB6, PIK3C2B, ACTN1, HGS, SEPTIN9, POLR2G, LUZP6, SLC7A2, TUBB4B, ANXA2,
AMIGO2, CAPN8, CCND1, PFKP, CCDC6, CCDC83, EIF4H, CIAO2B, LY6E, NME1, RASD1, CCT2, DUSP4, TMSB10, EIF2B2, YWHAZ, S100A16, R3HDM4, RAB10, STMN3, GDF15, CLTC, EIF3CL, SDC4, MYH9,
TUBG1, ATP5MK, ZNF706, HDGF, RCC2, TIMP1, DCTPP1, PEDS1, PTGES3, DYNLL1, DHX15, PRKAR1A, CRIP2, HARS1, SHISA2, LSR, PPIA, ATP5MG, MALL, GRB2, PRDX1, MRFAP1, GNPNAT1, YIF1A, IER3,
VASP, ITGB6, ARPC3, AQP3, CALM2, CFL1, MYL12A, S100A11, PPP1CA, ALDOA, MYL12B, SERINC5, SNRPF, MARCKSL1, TAX1BP3, CIB1, SLC38A2

Down-regulated or lower (283):
ABCA5, ACADVL, ADI1, AGR3, AMZ2, ANKRD36B, ANP32B, AP1G2, APEX1, ARMCX1, ATOSA, ATOX1, ATP5F1E, AUP1, B2M, BACC1, BAMBI, BCAS2, BCAS3, BNIP3L, BOD1, BPTF, BRIP1, C17orf58, C6orf141,
CBX1, CCNG1, CCNL2, CD24, CD55, CDIPT, CDK5RAP3, CEP15, CLN3, CMBL, COX6C, COX7A2, COX7C, COXFA4, CREB3L4, CREG1, CRNDE, CSDE1, CTSA, CUTA, DDB2, DDX39B, DDX5, DHRS2, DHX40,
DSTN, DYNC2I2, EEF1D, EEF2, EFHD1, EIF3E, EIF3H, EIF3L, ENOSF1, EOLA1, EOLA2, EPB41L4A-AS1, EPCAM, ERBB3, ERH, ERP29, EVL, EXOC1, FTH1, FTL, FTX, GABARAP, GABARAPL2, GAS5, GFRA1,
GGCT, GLA, GMNN, GSTM3, GTF2IP1, H2AC6, H2AZ1, H2BC12, H2BC21, H2BC5, H2BC8, H3-3B, H3C10, H3P6, H4C3, HACD3, HEATR6, HILPDA, HINT1, HINT2, HMGB2, HMGN2, HMGN3, HNRNPA1, HNRNPA1P10,
HNRNPA2B1, HNRNPA3, HSPA8, ISCU, ISOC1, ITM2B, KIF20A, KLHDC2, KPNA2, LAP3, LDOC1, LETMD1, LGALS3, LOC100272216, LOC100506847, LOC100507625, LOC399491, LOC645722, LOC728825, LOC93622, LSM3, MAGED2, MALAT1, MCCC1, MDH2,
MGME1, MIR1244-3, MLPH, MMADHC, MRPL33, MSMB, MT-ATP6, MT-CO3, MT-ND2, MT-ND3, MT-ND4, NACA, NACA4P, NBPF15, NCOA4, NDUFA1, NDUFB11, NDUFB5, NEAT1, NEDD8, NME1-NME2, NOP53, NOP58, NPIPA1, NPIPB5,
NQO1, NR2F2, NSA2, NSMCE1, NUCB2, NUCKS1, NUSAP1, OAT, PABPC1, PABPC3, PAN3, PARK7, PCLAF, PCNA, PDIA6, PDPR, PFDN5, PIGP, PILRB, PKD1P1, PMS2P9, PNRC1, POLR2J, POP5, PPT1,
PRC1, PRR11, PRR15L, PRXL2A, PSMA1, PSME2, PSMG2, PTMA, PTPRO, PTTG1, RACGAP1, RASEF, RBMX, RPA3, RPL10A, RPL11, RPL13A, RPL13AP6, RPL21, RPL23A, RPL3, RPL30, RPL31, RPL32, RPL34,
RPL35, RPL36A, RPL36AL, RPL37A, RPL41, RPL5, RPL9, RPN2, RPS14P3, RPS15, RPS16, RPS20, RPS21, RPS24, RPS25, RPS27, RPS27A, RPS3A, RPS4X, RPS5, RPS9, RRM1, RRM2, S100P, SAPCD2,
SCUBE2, SDHA, SDHAP1, SGCG, SGK3, SGSM2, SH3BGRL, SH3YL1, SLC19A2, SLC2A10, SLC35E2B, SLC38A1, SLC39A6, SNHG19, SNHG8, SNORD104, SNRPD2, SOD1, SPINT2, SPPL2A, SRP14, SRP9, SRSF5, SULF2, SULT1A4,
SUMO2, TATDN1, TBCA, TCEAL4, TCF25, TFF3, TIMMDC1, TMA7, TMBIM4, TMEM14C, TMEM150C, TOMM7, TPBG, TPT1, TPX2, TSG101, TSTD1, TYMS, UBA52, UBB, UFC1, UQCRH, VAMP8, WASH3P, WASHC2C,
WWP1, XBP1, YPEL3, ZCRB1, ZFAS1, ZNF721, ZNF91, ZWINT
